Organism: Homo sapiens
Source: Enrichr library RNAseq Automatic GEO Signatures Human
Set type: genes differentially expressed between conditions of a GEO RNA-seq study

Up-regulated or higher (250):
ESAM, ASAP2, KITLG, CTH, SDC2, RNF144B, CCIN, STON1, UIMC1, SLC16A5, GPRASP3, ANXA3, DPP4, FBLN5, ARHGAP23, MAP1LC3C, DIAPH3, ACER3, FBN3, DUSP14, ARL4A, CEP85L, TMEM139, KANK4, SPECC1,
CAPN2, USP13, SHH, MTMR10, PRXL2A, VOPP1, PTN, CICP16, PCDHGA11, CNPY4, TSPAN4, FRMD4A, DDAH1, SAMD4A, PIWIL4, DLC1, HYDIN, SIGLEC6, CLGN, RRAS2, RFXAP, PCDH1, TMEM131L, SLC4A8, GLIS3,
STX7, GAS7, OTUD1, TRPM6, LAMB4, ZNF641, ADGRL3, ZNF185, CCDC150P1, TBC1D9, GNG10, PRSS12, WASF1, CCDC50, MYOF, NHLRC3, ILDR2, TRIM58, SYTL5, KIRREL1, ZNF468, LDB1, WWC2, FBXL7, GRID2,
CDH8, KCNH1, MRAS, HNF4G, SLC17A5, ZDHHC8BP, SEPTIN8, GALNT6, SEPTIN14, FZD2, TYRP1, USP12, FUT4, MAGED1, TRIM44, MYO1C, MLLT1, MAPKBP1, MOCS1, FBN2, PARP4, SPART, B4GALT6, PTPN14, ITM2A,
LAMB2, ARHGAP26, GCNT2, SPARCL1, ARFGEF3, CAVIN4, ABHD8, RAB3B, PCDHA11, VGLL4, BCAM, PSTPIP2, TPK1, AASS, SLC26A2, RP11-701H24.9, COL4A5, RFC3, DNAJC6, RASGEF1B, CAP2, INSR, DSE, AJUBA, MYO9B,
CDH3, DTX3, GLIS2, LYRM9, SLC35D1, UBE2QL1, MYL11, ADGRF5, CNN2, ACSL1, CD59, ALPP, CNTN4, SLPI, SLFN12, CSF2RA, MSANTD3-TMEFF1, CDK6, PCDH17, SERPINE1, PTPRU, PHLPP2, CACNA1D, DMKN, PPARGC1A,
SHROOM3, HAVCR1, ALDH7A1, PSG3, NECTIN2, ARHGEF17, APLP2, SLC25A30, PKP4, MYO1D, ENTREP2, AMOT, RP11-686D22.3, OLFML1, GRHL2, ZNF229, PLCD3, ALPK3, ADGRL2, DNMT1, MICB, RND3, EID2, DUSP16, GNAZ,
ADCY1, PROSER1, VPS36, RBMY1J, KRT80, GDF6, TNRC18, YAP1, SPTLC2, PCDHA12, RNF6, NRP2, LOXL2, CUEDC1, CRY1, TUFT1, ALDH3B1, C5, AUTS2, CCDC126, THSD7A, NLGN4X, DAW1, RBMS3, DAG1,
INPP4B, TGFBR3, IL6ST, ABCA1, FOLR1, SHROOM2, SORCS2, TAF6, PLEKHA7, RGMA, LATS2, A4GALT, DEGS1, ZFP82, L1CAM, CXADR, AC138035.3, DOCK8, ITIH5, SPRING1, SNRPN, CGN, TMEM106C, APBB1IP, SOD3,
FRMD4B, MSI2, DPPA3, KBTBD7, CICP3, HAPLN1, KANK1, PIP5K1A, TGM1, P2RY6, DPPA3P2, SYNPO, CCNI2, RP11-167P23.2, CCN1, STARD13, MYADM, LAYN, IGDCC3, NIPA1, ADIRF, MARVELD3, FRAS1, LMCD1, JCAD

Down-regulated or lower (250):
ABCB6, ABI2, ACP1, ACP5, ACTN2, AHNAK2, AKR1B10, AKT1, ANKZF1, ANO9, ARHGEF16, ASF1A, ASS1, ATP5MC1, ATP5MC3, BAIAP3, BCL2L11, BOLA3, BORA, BRAF, CAMK2N1, CAPS, CARS2, CASZ1, CBX2,
CD207, CDC16, CDCP1, CEBPB, CELF5, CES1, CIRSR, CKMT1A, CLEC4F, COA5, COL6A2, COQ10B, COX5B, COX7A2L, COX7B, CPNE5, CRIPT, CROCC, CRTAP, CTDSP1, CTDSPL, CTIF, CTSE, CUL4A, CXXC5,
CYB561, DBI, DLX4, DPY30, DUOX1, DYSF, ECM1, EEF1A2, EFNA1, EFS, EGFL7, EIF2B4, ENDOD1, ENDOU, ENGASE, ENTREP3, EPO, ERCC5, F12, FAM162A, FBLIM1, FBXO27, FGF18, FNBP1, FRMPD1,
FZD10, GCNT1, GLB1L2, GM2A, GNAI2, GPRIN1, GPSM1, GRAP, GRTP1, GUK1, H4C8, HMG20B, HPCAL1, HSPA12A, HSPE1, IER2, ING1, ITGB1BP1, JUNB, KCNAB2, KCTD12, KLC2, KLK8, KREMEN2, LAMP1,
LDAF1, LGALSL, LIMK1, LYPD3, MACIR, MAP3K10, MAP4K2, MDH1, MEMO1, MERTK, MICALL2, MITD1, MMP15, MPHOSPH10, MRPL35, MRPS5, MSRB1, MTA3, MTIF2, MYEOV, MYLK, N4BP3, NAGK, NAP1L2, NAXD,
NDUFB3, NECTIN1, NFIC, NIF3L1, NQO1, NR1H3, NR4A2, NRARP, NREP, NSMF, NXPH3, OAF, OSGEPL1, OTULINL, OTX1, PADI4, PALM3, PAQR4, PCDHB12, PCID2, PCK2, PDCD4, PDLIM7, PECR, PELI1,
PEX13, PIM3, PLA2G4F, PLAUR, PLB1, PLCB2, PLCXD1, PLIN2, PLPP1, PLXDC2, PMM1, PNKD, POPDC3, PPFIA3, PPIG, PPP1R18, PRCP, PSCA, PSMD14, PTH2R, PTK2B, PTPN18, PTRHD1, RAB1A, RAB20,
RAB30, RAB6C-AS1, RADX, RALB, RAP1GAP, RAP2A, RAPGEF3, RASA3, RCAN3, RCOR2, RFX5, RHOB, RNF103, RNF149, RPL31, RPS7, RRM2, RSPO4, SAMD5, SDC1, SELENBP1, SEZ6L2, SFN, SGSM2, SIDT2,
SIRPA, SLC16A3, SLC20A1, SLC22A31, SNAI1, SOHLH1, SOX12, SPDEF, SPHK1, SPMIP8, SPON2, SPRY2, SPRY4, ST3GAL1, ST3GAL5, STBD1, SUCLG1, TC2N, TEX261, TFDP1, TGDS, TM9SF2, TMC6, TMEM123, TMEM237,
TMEM31, TMEM37, TMEM54, TMEM87B, TPD52L1, TPM4, TPRKB, TRIM29, TRMT61B, TRPV3, TSKS, TSPAN17, TUBB3, TXNDC9, UAP1L1, UCHL3, UQCRH, VAX2, WHRN, WIPF1, YIPF4, ZC3H12A, ZFP36L2, ZIC2, ZIC5

Set: Crispr-Cas9 Genome-Edited Jeg-3 Choriocarcinoma GSE143859 1
Study: GSE143859
